Set: CP-690334-01-3823
Species: Homo sapiens
Database: Harmonizome dataset CMAP Signatures of Differentially Expressed Genes for Small Molecules
Set type: small molecule perturbation
Association: gene-small molecule associations by differential expression of gene following small molecule perturbation
Measurement: gene expression by microarray

Increased expression (100):
TGM4, JUND, IGKV1D-13, PSG9, TNFSF4, MAP2K6, CNGA1, CHN2, NHERF1, PKD1L1-AS1, H1-3, RAB6A, HAL, NUP188, VWA5A, CLU, SCN4A, SERPINI1, PDE4DIP, OLFM4, DOK4, AQP3, MELTF, H3C2, BIRC7,
TACSTD2, CREBZF, CTNS, ABCF2, TRIM36, OR2B6, MORN1, MMP24, PADI2, CADM3, REST, IL32, PML, DHRS2, TP53I11, VAMP1, DRD5, H2BC8, ACRV1, RAB30, RND1, ABI2, RAPSN, TRIM9, CFAP70,
MMP1, TMEM242, ATP8A2, GRM7, H3C10, SLITRK2, SELPLG, SIRT4, CEACAM3, KITLG, TEX14, BAMBI, TMOD1, INSIG1, OAS1, PTGER4, PDE6C, RECK, HLA-DRB1, DLG4, CALML3, H2AC25, H2AC6, HFE, TNFSF9,
CEACAM1, BAIAP3, APC, MAPK8IP3, MED25, AAMDC, MT1H, LDLR, H2BC4, HMGCS1, THAP3, SMG7, ZER1, ADRA1A, SLC1A6, MPZ, EYA3, FRZB, INPP5J, LINC00472, CSF1R, JAG1, CCN2, KCNJ5, FLJ11292

Decreased expression (99):
ADAMTS1, ADAMTS5, ADAP2, ADGRL2, AMIGO2, APOL6, ARHGEF16, ARL14, BBC3, BCL11B, C1orf105, CBS, CCDC9, CCNK, CD70, CDC42EP1, CHRNA9, CLDN8, CLSTN3, COPZ2, CXCL1, CXCL2, CXCL3, CXCL6, CXCL8,
DHRS9, DMBT1, DUSP2, EHF, ELAVL2, EMSY, EPN1, EREG, EXOC6B, FLJ21369, GABRB2, GBX2, GEMIN8, GNA14, GPR21, GPR4, GREM1, HAS2, HNRNPA3P1, HOXA4, IL24, IL33, IL6, IL7R, INHBA,
KCNN4, KCTD17, KLHL25, LIF, LRRK1, LY6G5C, LYPD1, MDM4, MMP3, MT1M, NDNF, NT5M, OXCT2, PALMD, PIGQ, PIP, POM121, PREX2, PTGFR, PTGS2, PTHLH, PXMP4, REM1, RLN1, RNF43,
RUNX1-IT1, SALL2, SEMA7A, SERPINH1, SH3TC1, SPTBN2, STXBP5L, TAOK1, TBL1XR1, TENM4, TET3, TGFB3, THRB, TNFSF12, TNFSF15, TRAC, TRIM16, ZFHX2, ZHX2, ZNF219, ZNF248, ZNF532, ZNF573, ZNF629
